Organism: Homo sapiens
Source: CM4AI KOLF21J CRISPRi Gene Perturbation Atlas, Harmonizome

Up-regulated genes (262):
ABCD2, ACE, ACTL10, ADCK5, ADGRF3, ADGRF5, ADGRG3, ADIPOQ, AGBL1, AGR3, ALDH8A1, ALG10B, ALOX5AP, AMY1C, ANK3, ANKRD40CL, APOBEC4, APOL6, ARFGEF1, ARL13A, ARMC8, ASCL5, ASPNAT, ASTL, ATOSB,
BARX1, BIRC3, BPIFC, C15orf62, C19orf47, C20orf204, C2CD4A, C9orf152, CA6, CALCA, CAMP, CARD16, CATSPERZ, CCDC185, CCDC42, CD19, CDKN2B, CEP295, CFAP45, CFHR3, CFI, CHI3L2, CIB4, CLEC19A, CLEC1A,
CLEC4C, CLEC4D, CLEC6A, COL15A1, COPS6, COX6A2, COX8C, CRYAA, CRYBB2, CSNK1G2, CSNK2A2IP, CST11, CT55, CUL4B, CYP2C18, DAPK3, DCLRE1A, DEFB107B, DENND6A, DIRAS3, DMBT1, DNASE1L2, DORIP1, DSG3, ECT2L,
EGR4, EIF2AK3, ELOC, ENO2, ERAP2, ERVFRD-1, F5, FAM222B, FAM90A26, FBXO8, FGD3, FMO2, FMOD, FNBP4, FOXL1, FUT3, FZD1, GAL3ST2, GALP, GATA5, GBX2, GCDH, GDF5, GDF6, GDNF,
GFAP, GLDC, GLMP, GMFB, GOLGA8K, GPD1, GRPEL1, GSTZ1, H2BC3, HACD2, HAUS3, HCRT, HEATR9, HLA-DOA, HMGB2, HSPA4, HTR1B, IHO1, IKBKE, IL12RB1, IL17D, IL22RA1, IP6K1, IRX1, ITGAE,
ITGAX, KCNA2, KIAA2012, KIF12, KISS1, KLK3, KRT40, LAMC2, LGALS4, LHX6, LINGO3, LRRC37A3, LYRM9, LYZ, MAP3K7CL, MDFIC2, MGARP, MID1, MPPE1, MS4A5, MSX2, MYF5, NAA11, NAALAD2, NANOS2,
NCF1, NOG, NPR3, NR4A3, NRROS, NSL1, NT5DC3, NTSR2, NXPE2, OLIG1, ONECUT3, OPALIN, OPRK1, OPRL1, OR10A2, OR11H4, OR2A25, OTC, OVOL3, P2RX2, PADI1, PAG1, PCDHA3, PCDHA8, PCDHGB1,
PDE6B, PGR, PIGS, PIGZ, PIMREG, PLD1, PLEKHA6, PLK4, PMAIP1, PNKP, PNMA5, POF1B, POFUT3, POGK, PPP1R27, PPP4R3A, PRR15L, PRR29, PRRT1B, PTGDR2, PTGS1, PTH2, PURB, QPCT, RAPSN,
SAA4, SAMTOR, SBSN, SC5D, SCGB1D2, SCN2A, SCRG1, SCRT2, SENP2, SHISA8, SIGLEC11, SIX1, SLC16A14, SLC16A9, SLC22A10, SLC25A41, SLC6A17, SLC6A2, SLITRK1, SOAT2, SPACA5, SPANXC, SPATA31H1, SPIN2A, SPINK9,
SPMAP1, SST, ST6GALNAC1, STING1, TACR2, TAS2R1, TCOF1, TG, TIAM2, TIMD4, TMCC1, TNFAIP3, TNR, TPTE, TRA2B, TRAF3IP3, TRARG1, TRIM31, TRPV5, TTC9B, TTLL2, TUBB8, UPF3A, VXN, WNT7B,
WNT9A, WRN, ZACN, ZBTB7A, ZC2HC1A, ZFP30, ZMYM5, ZMYM6, ZNF358, ZNF584, ZNF679, ZNF99

Silenced gene: HMGB4
